Organism: Homo sapiens
Source: Enrichr library RNAseq Automatic GEO Signatures Human
Set type: genes differentially expressed between conditions of a GEO RNA-seq study

Up-regulated or higher (250):
ABCC4, ABI2, ACTA2, ADAM12, ADAM17, ADAM19, ADAM9, ADAMTS12, AGO4, AHR, AKT3, ALS2, AMIGO2, AMMECR1, ANGPT1, AP000769.1, ARHGAP12, ARHGAP23, ARID5B, ARL6IP1, ARRDC4, ARSB, ATP1B1, ATP8B1, B3GALT2,
BACE1, BAZ1A, BAZ2A, BDNF, BIRC3, BRWD3, BTRC, C2CD2, CALD1, CCDC74A, CDC25B, CDC42EP3, CDC50A, CDH2, CDKN1B, CDKN1C, CEMIP, CEMIP2, CH17-472G23.4, CHFR, CHN1, CHRM2, CHURC1, COL12A1, COL3A1,
COL4A1, COL4A2, COL5A2, COL5A3, COL8A1, CPT1A, CRIM1, CTDSP2, CYP1B1, DAB1, DAPK2, DAZAP2, DCAF7, DCHS1, DDAH1, DDI2, DDR1, DDX3Y, DKK2, DNASE1, EDA2R, EDNRA, EFCAB14, EIF4EBP2, ELF4,
ELN, EMP1, ENTPD4, EOGT, EPHA4, ERAP1, ERCC6, F3, FAIM2, FAM167A, FAM234B, FAS, FAT3, FBN2, FBXW7, FHL1, FILIP1L, FLT1, FNDC3A, FOXO3, FSTL1, FZD6, GABARAPL1, GABRE, GALC,
GALNT10, GALNT7, GFRA1, GLIS3, GNPTAB, GPRC5A, HAND2, HEG1, HERC1, HGF, HSBP1, IFFO2, IFITM1, IL7R, ITGA1, ITGA3, ITGB3, ITPRID2, KAT2B, KBTBD11-OT1, KDM5B, KIAA0319L, KIAA0513, KIF3B, KIRREL1,
KMT2C, LAMA4, LAMC1, LMBR1L, LMOD1, LYRM1, MACF1, MAMDC2, MAP2, MAPK6, MDM2, MEIS2, MET, MICB, MPDZ, MT1E, MTMR1, MTUS1, MYLIP, MYLK, NBPF12, NBPF15, NBPF19, NCEH1, NEGR1,
NEXN, NID2, NLK, NOL4L, NR2F2, NRP2, NYNRIN, OGA, OSBPL3, OXTR, PAPPA, PARD3B, PCDH7, PCNX2, PDGFRA, PHACTR2, PKD2, PKP4, PLAU, PLCB1, PNRC2, PODXL, PON2, POU2F2, PPIF,
PPM1D, PPP1R12A, PPP1R12B, PPT1, PRKAB2, PRSS12, PTPRJ, PXDN, RAB39B, RAB3B, RALGPS2, RDH10, RGL1, RHOBTB1, RIC1, RIOK3, SBF2, SCAF11, SCML1, SECISBP2, SERPINF1, SESN1, SGIP1, SGPL1, SH3PXD2A,
SLC38A2, SLC38A4, SLC6A6, SLC7A14, SLTM, SNX12, SPARC, SREK1, SRPX2, ST3GAL5, STC2, STK38, STK40, STOM, STRADB, SULF1, SUSD1, SYNE1, SYNRG, SYPL2, SYT1, SYT11, TANC1, TGFBR2, TIPARP,
TLE4, TMEM245, TMTC1, TNFRSF10D, TNFSF18, TNRC6A, TNS3, TOP2A, TP53INP1, TRAFD1, TRIM44, TTC17, TXNIP, UBN1, UGCG, USP53, VAT1L, VPS36, WASH5P, WEE1, WNT2B, ZCCHC3, ZDHHC7, ZHX1, ZZEF1

Down-regulated or lower (250):
RGCC, MSX1, TADA2B, OSMR, MARCKSL1, ZNF761, TIMP3, SLC2A3, SORD, CYB5R3, MPV17L2, SOX12, PRDX4, TMED9, AK4, PLOD1, MZT2A, MGST3, VAT1, PLA2G12A, HOMER3, KIAA0232, PTPRM, SDC4, SHISAL1,
PCNP, MVD, GAB1, GRHPR, AKR1C2, ZNF616, FADS2, EHD2, CTSZ, RGMB, CD81, ZNF83, PAK1, PCYT2, ERLIN1, LYSMD3, TENM2, TMEM119, TOMM20, MKNK1, JMJD8, MRPL23, CD248, CBS, SMTN,
MEF2A, ZNF347, RCN3, SLC50A1, HSPB2-C11orf52, CYB561, DPY19L3, SERPINE1, IMPDH2, HCFC1R1, SP2, VPS26C, KDELR1, STMN3, FSCN1, CNPY3, EPB41L5, RP11-977G19.10, LMNA, POLDIP3, BCAP29, MCM7, FGFRL1, ENPP2, MAPK3,
TAB2, ATP6V1G1, B4GALT4, TRIP6, TMEM87B, S100A4, FDPS, YIPF2, RAB21, FKBP10, CNOT11, MARVELD1, GNB4, RNASE4, CXCL12, LOXL1, HSD3B7, TXNRD1, PTPN9, EMC1, LRPAP1, RAB7B, TUBA1B, CS, ANXA6,
IGFBP6, UCK2, THBS2, DHCR7, ID4, FIBCD1, CD99L2, AP3D1, KLF6, EIF3G, ADAMTS2, KIAA1549L, SPON2, WDR6, LRRC32, ZNF160, TUBB3, PSD3, VEGFB, ALKBH7, PPDPF, FKBP8, TMEM167A, FASN, PLA2G15,
ECM2, TMEM54, FAP, TMEM200A, MCM5, CYBA, NFASC, PRUNE2, TERT, BAIAP2, NUDT21, OVCA2, CERCAM, LBH, CSPG4, CLDN12, SEPTIN9, GTPBP4, RYK, ZNF581, RNF11, PTGDS, CRTAP, KDELR3, FABP3,
ZNF28, SCD, GABBR2, RRAS2, RABAC1, DYRK1B, BGN, TMOD2, SRM, VIM, PRKCSH, ACTG1, IL6ST, CPS1, RTL8C, TGFBI, MELTF, NUDT3, CD68, CTSD, APEX1, NEK7, KRT19, CDK19, KXD1,
FNDC10, GPER1, NOTCH3, ATPAF1, CMTM3, ROR1, SND1, TMTC3, MLEC, IGFBP3, QSOX1, LOC102724560, FADS1, PLOD2, GANAB, ZNF468, ZNF766, SLC7A8, TTC4, PLAGL1, AC027682.1, GPC1, TGIF1, CCN5, INSIG1,
MAGED1, BEX3, MAPK1IP1L, EGR1, ZNF252P, KCTD12, CTSB, COX20, TUBB2A, BEX4, CARS2, GYS1, BICD2, CAPNS1, SBSN, PRX, LRFN4, ARL6IP5, GM2A, AKR1A1, RAB12, GREM1, DBI, PCSK9, HAS2,
CAPG, SNRPN, MFSD12, ZFP36L2, TUBB, RP11-568K15.1, SEL1L3, ZNF134, RPL22L1, OCEL1, CCDC50, DPP7, LSS, MYDGF, HSPB7, EI24, ITGA11, TPD52L2, GLO1, TUBA1A, GOLM1, GADD45GIP1, ADAMTSL4, ZNF271P, IGFBP5

Gene list: Htert Immortalized Donwregulation Mcm7 GSE120767 1
Study: GSE120767
